Gene list: LJP009 A549 24H-JNK-IN-5A-0.04
Species: Homo sapiens
Database: Enrichr library LINCS L1000 Chem Pert
Set type: genes differentially expressed after treatment with a drug or compound
Resource: https://clue.io/

Up-regulated or higher (27):
- BAX (BCL2 associated X, apoptosis regulator)
- FDXR (ferredoxin reductase)
- DDB2 (damage specific DNA binding protein 2)
- EGR2 (early growth response 2)
- SERPINE1 (serpin family E member 1)
- FOSB (FosB proto-oncogene, AP-1 transcription factor subunit)
- RPS27L (ribosomal protein S27 like)
- SESN1 (sestrin 1)
- TNIP1 (TNFAIP3 interacting protein 1)
- SEMA3C (semaphorin 3C)
- GADD45A (growth arrest and DNA damage inducible alpha)
- DHRS2 (dehydrogenase/reductase 2)
- CCNG1 (cyclin G1)
- ZMAT3 (zinc finger matrin-type 3)
- FOSL1 (FOS like 1, AP-1 transcription factor subunit)
- IER5 (immediate early response 5)
- CXCL8 (C-X-C motif chemokine ligand 8)
- MAFF (MAF bZIP transcription factor F)
- H2BC12 (H2B clustered histone 12)
- PTPRC (protein tyrosine phosphatase receptor type C)
- TNFRSF10B (TNF receptor superfamily member 10b)
- PLK2 (polo like kinase 2)
- ATF3 (activating transcription factor 3)
- FAS (Fas cell surface death receptor)
- EEF1A2 (eukaryotic translation elongation factor 1 alpha 2)
- PTX3 (pentraxin 3)
- CCN1 (cellular communication network factor 1)

Down-regulated or lower (4):
NFATC3, DDC, HES1, CDK1
